D-3263
Homo sapiens, Harmonizome dataset DeepCoverMOA Drug Mechanisms of Action

Link: https://pubchem.ncbi.nlm.nih.gov/compound/44137358
Set type: drug perturbation
Association: gene-small molecule associations by differential expression of gene following small molecule perturbation
Measurement: protein expression by mass spectrometry

High expression (100):
- SEMG1 (semenogelin 1)
- CNTRL (centriolin)
- AZGP1 (alpha-2-glycoprotein 1, zinc-binding)
- GJC1 (gap junction protein gamma 1)
- TCIRG1 (T cell immune regulator 1, ATPase H+ transporting V0 subunit a3)
- PER2 (period circadian regulator 2)
- CMTM4 (CKLF like MARVEL transmembrane domain containing 4)
- KLK6 (kallikrein related peptidase 6)
- B4GALT2 (beta-1,4-galactosyltransferase 2)
- PIP (prolactin induced protein)
- FN1 (fibronectin 1)
- KICS2 (KICSTOR subunit 2)
- NPHP3 (nephrocystin 3)
- FOXRED2 (FAD dependent oxidoreductase domain containing 2)
- TMPO (thymopoietin)
- TIAM2 (TIAM Rac1 associated GEF 2)
- TMEM39A (transmembrane protein 39A)
- F13A1 (coagulation factor XIII A chain)
- FGB (fibrinogen beta chain)
- PRKCH (protein kinase C eta)
- WNT10B (Wnt family member 10B)
- STOML1 (stomatin like 1)
- ASB1 (ankyrin repeat and SOCS box containing 1)
- CEP152 (centrosomal protein 152)
- PPP3CC (protein phosphatase 3 catalytic subunit gamma)
- H3-3A (H3.3 histone A)
- SPRTN (SprT-like N-terminal domain)
- XIRP2 (xin actin binding repeat containing 2)
- RGN (regucalcin)
- ZNF146 (zinc finger protein 146)
- ZFAND2A (zinc finger AN1-type containing 2A)
- COQ2 (coenzyme Q2, polyprenyltransferase)
- GRK5 (G protein-coupled receptor kinase 5)
- TTPA (alpha tocopherol transfer protein)
- BDP1 (BDP1 general transcription factor IIIB subunit)
- RELL1 (RELT like 1)
- SLC45A4 (solute carrier family 45 member 4)
- ACTL8 (actin like 8)
- GVINP1 (GTPase, very large interferon inducible pseudogene 1)
- TSPAN3 (tetraspanin 3)
- SMAD2 (SMAD family member 2)
- MPDZ (multiple PDZ domain crumbs cell polarity complex component)
- CSTPP1 (centriolar satellite-associated tubulin polyglutamylase complex regulator 1)
- ETV5 (ETS variant transcription factor 5)
- KDELR2 (KDEL endoplasmic reticulum protein retention receptor 2)
- GJB3 (gap junction protein beta 3)
- TSC22D2 (TSC22 domain family member 2)
- ICOSLG (inducible T cell costimulator ligand)
- EIF1AX (eukaryotic translation initiation factor 1A X-linked)
- PIGX (phosphatidylinositol glycan anchor biosynthesis class X)
- ITPKB (inositol-trisphosphate 3-kinase B)
- ZNF483 (zinc finger protein 483)
- WASHC3 (WASH complex subunit 3)
- RNF7 (ring finger protein 7)
- ZNF431 (zinc finger protein 431)
- EEF1AKMT2 (EEF1A lysine methyltransferase 2)
- AMMECR1L (AMMECR1 like)
- LRRK1 (leucine rich repeat kinase 1)
- H3C1 (H3 clustered histone 1)
- E2F2 (E2F transcription factor 2)
- ZMYND19 (zinc finger MYND-type containing 19)
- PPARG (peroxisome proliferator activated receptor gamma)
- MANEA (mannosidase endo-alpha)
- PHC1 (polyhomeotic homolog 1)
- KRT8 (keratin 8)
- CCDC112 (coiled-coil domain containing 112)
- NADK (NAD kinase)
- CCDC110 (coiled-coil domain containing 110)
- SERPINI1 (serpin family I member 1)
- ADARB1 (adenosine deaminase RNA specific B1)
- CYB5A (cytochrome b5 type A)
- PIK3AP1 (phosphoinositide-3-kinase adaptor protein 1)
- GDE1 (glycerophosphodiester phosphodiesterase 1)
- SLC19A1 (solute carrier family 19 member 1)
- PIP5K1C (phosphatidylinositol-4-phosphate 5-kinase type 1 gamma)
- ADAM22 (ADAM metallopeptidase domain 22)
- ACTBL2 (actin beta like 2)
- LMTK2 (lemur tail kinase 2)
- PLPP2 (phospholipid phosphatase 2)
- WWOX (WW domain containing oxidoreductase)
- MTERF2 (mitochondrial transcription termination factor 2)
- ISL2 (ISL LIM homeobox 2)
- ARL4C (ARF like GTPase 4C)
- TIMM22 (translocase of inner mitochondrial membrane 22)
- ZC3H14 (zinc finger CCCH-type containing 14)
- COPS7B (COP9 signalosome subunit 7B)
- PDE2A (phosphodiesterase 2A)
- KLHL22 (kelch like family member 22)
- ZIC5 (Zic family zinc finger 5)
- ANXA6 (annexin A6)
- ZNF518A (zinc finger protein 518A)
- CCNF (cyclin F)
- ZFAND3 (zinc finger AN1-type containing 3)
- RPP25 (ribonuclease P/MRP subunit p25)
- GSTA1 (glutathione S-transferase alpha 1)
- GSTM5 (glutathione S-transferase mu 5)
- TSPAN6 (tetraspanin 6)
- AEBP2 (AE binding protein 2)
- MUC16 (mucin 16, cell surface associated)
- AKNA (AT-hook transcription factor)

Low expression (98):
RNF111 SLC6A17 FGA FGG MYH7B SUMO2 FSTL3 NAAA FOXO1 CBX7 ZNF771 GATC PITX2 TOMM5 SAMTOR SNAPC3 C18orf32 AREG IL17RB ABHD3 NCKAP1L CRCP RGS20 ZNF628 SLC30A6
SSPOP NDFIP1 OBSL1 MXRA7 NFKBIA MID2 PRF1 MEGF8 PLEKHG5 MIEF2 TASP1 COMMD9 ANGPTL4 FGF19 RNF13 HPCAL4 LIPA GLRX EPB41L1 MADD TBC1D25 GATA6 CDKN1A HMBOX1 TNFRSF21
TACSTD2 TIMP3 FBXL2 LRP10 ECM1 RHOQ STYK1 BRMS1L HLA-F POLE4 FRS2 ASAH1 TMX2 ZNF865 ZNF581 BNIP2 SYT17 F10 CASP9 MR1 SHFL ZNF697 TPM4 HINT2 TNFRSF10B
TOR2A GID8 DNAAF3 DCLRE1B RNF17 SMIM19 BMPR1A TIMM8A PML BMERB1 BAZ2B MT2A SH2B2 TJP1 DPY30 TAB3 MT1E MT1L CARD8 ANAPC16 CKM BLOC1S3 APOE
